Gene set: CPC008 A549 6H-vu0418946-2-10.0
Species: Homo sapiens
Database: Enrichr library LINCS L1000 Chem Pert
Set type: genes differentially expressed after treatment with a drug or compound
Resource: https://clue.io/

Up-regulated or higher (135):
PPIA NPY HSPG2 AP1S1 ABCA4 RAP1GAP INF2 GAPDH NEU2 FBXL12 PTN STIMATE TRPM3 PRX ADCY2 PLCE1 ARHGAP35 NKAPD1 CCL25 PRCP ATP2B3 UBE2C DMWD PAX4 SLC30A10
FLJ42627 GRIK1 AP3S2 ATP2B1 HSPA1L RNASEH2A APC2 ENTREP3 PPP1R26 ICAM1 COLGALT2 PLP1 MT1G IFNGR1 CHMP3 CAPN10 COCH GTF2H3 NOS3 MAP2K2 CD300A OGFRL1 FSD1 SLC27A3 MTMR7
PPFIBP1 ATXN2L CCDC144A PPARG GRN LONP2 EIF3M BMAL1 PDK3 KIF5C B9D2 CPD DLGAP2 CBLL1 TGOLN2 DCAF11 ERG CD33 IFT122 DEFB1 CDC25B PDGFRA GHR BIRC2 MEIS3P1
CLDN7 SLC14A2 PLSCR2 NR4A3 ERAL1 LIMS1 SIRT3 SEC63 KCNJ12 ANO10 NCR3 ID4 NBR1 PPP1R14B KLHDC8A TM4SF1 TCP11L1 PPFIBP2 GABBR2 C5 HSD17B11 GADD45B HS3ST3A1 PAX8 CHRNA9
OAT ADCYAP1 ATP6V0E1 REEP4 GPATCH1 ACVR1 ABCF2 TANK CAMTA1 CYP2W1 CDH3 TAF4 RHOV ALG8 MNAT1 PLS3 ZNF33B SLC29A1 NPEPL1 IL27RA SLC5A6 KCNK5 GP6 TLCD3A RFX1
ADH5 TRIM13 SHTN1 ACO2 C11orf71 NPHP4 PGM5 ERO1A RNH1 ATXN10

Down-regulated or lower (55):
- ADCY2 (adenylate cyclase 2)
- AMBP (alpha-1-microglobulin/bikunin precursor)
- ANO2 (anoctamin 2)
- AP1S1 (adaptor related protein complex 1 subunit sigma 1)
- AP1S2 (adaptor related protein complex 1 subunit sigma 2)
- APC (APC regulator of Wnt signaling pathway)
- API5 (apoptosis inhibitor 5)
- ARID3B (AT-rich interaction domain 3B)
- ARID5B (AT-rich interaction domain 5B)
- ARTN (artemin)
- ATP5MJ (ATP synthase membrane subunit j)
- ATP6V1D (ATPase H+ transporting V1 subunit D)
- ATXN7L1 (ataxin 7 like 1)
- BCAT1 (branched chain amino acid transaminase 1)
- CACNA1I (calcium voltage-gated channel subunit alpha1 I)
- CADM4 (cell adhesion molecule 4)
- CALCRL (calcitonin receptor like receptor)
- CALM1 (calmodulin 1)
- CCND3 (cyclin D3)
- CD86 (CD86 molecule)
- CD8A (CD8 subunit alpha)
- CDC42BPA (CDC42 binding protein kinase alpha)
- CEACAM3 (CEA cell adhesion molecule 3)
- CENPC (centromere protein C)
- CNNM3 (cyclin and CBS domain divalent metal cation transport mediator 3)
- CNTNAP1 (contactin associated protein 1)
- CPNE6 (copine 6)
- CPS1-IT1 (CPS1 intronic transcript 1)
- DEGS1 (delta 4-desaturase, sphingolipid 1)
- DICER1 (dicer 1, ribonuclease III)
- DKC1 (dyskerin pseudouridine synthase 1)
- DLK2 (delta like non-canonical Notch ligand 2)
- DNAJC1 (DnaJ heat shock protein family (Hsp40) member C1)
- DRP2 (dystrophin related protein 2)
- EED (embryonic ectoderm development)
- EGFR (epidermal growth factor receptor)
- EML3 (EMAP like 3)
- FKBP4 (FKBP prolyl isomerase 4)
- FRS2 (fibroblast growth factor receptor substrate 2)
- FZD7 (frizzled class receptor 7)
- GADD45A (growth arrest and DNA damage inducible alpha)
- GTF2E2 (general transcription factor IIE subunit 2)
- HADHA (hydroxyacyl-CoA dehydrogenase trifunctional multienzyme complex subunit alpha)
- HELZ (helicase with zinc finger)
- HNRNPH2 (heterogeneous nuclear ribonucleoprotein H2)
- IL21R (interleukin 21 receptor)
- MROH9 (maestro heat like repeat family member 9)
- NRG1 (neuregulin 1)
- OXCT1 (3-oxoacid CoA-transferase 1)
- PTPRF (protein tyrosine phosphatase receptor type F)
- SESN1 (sestrin 1)
- STAT5B (signal transducer and activator of transcription 5B)
- XBP1 (X-box binding protein 1)
- ZNF862 (zinc finger protein 862)
- ZNHIT2 (zinc finger HIT-type containing 2)
